Gene list: nitrendipine-336
Species: Homo sapiens
Database: Harmonizome dataset CMAP Signatures of Differentially Expressed Genes for Small Molecules
Set type: small molecule perturbation
Association: gene-small molecule associations by differential expression of gene following small molecule perturbation
Measurement: gene expression by microarray

Increased expression (95):
PARVA PDLIM4 BAZ2A IL11 ALK TLR6 GMEB1 IRF2BP1 DCHS1 BIN1 IL5RA VAC14 TBR1 MVB12B RAPGEF3 TCEA2 PTPN7 LZTS3 ZNF3 STARD8 MZF1 FUT2 SF3A2 SMAD3 CHERP
CHI3L1 EVI5 CLSTN2 KMO ATPAF2 IL1RAPL2 NDNF AIM2 CNTLN CTDSPL FOXRED2 GNG13 SNCB CCL18 CD247 IDS ME1 MAFF VDR PNMA2 PART1 NF1 SLC30A5 TSHB FOLH1
COL13A1 MASP2 OCA2 EXOC6B EYA3 SRD5A2 NOX1 EPHB1 CD44 SCARB1 GPR173 USH1C LUZP1 GK GPX2 CASP10 MUC5B SCLY CAND2 PRB1 BMAL1 CA5A PHC1 NR4A1 OTULINL
ATP4A HS3ST3B1 HOXB7 MINK1 ZFP36L1 TBL1X ABHD2 NCF4 PARD3 TTC22 CD79A AGFG2 RDH5 NRGN CROCC HOXC5 ZNF117 HPX GJA5 BCAM

Decreased expression (99):
ALDH2, HSD17B14, CDH22, ALG12, SYT2, GTF2H3, APOBEC3C, TSPAN5, SPINK2, HTR1E, CLPB, AKAP12, CRABP1, POGLUT1, TEDC2, AEBP1, OPRK1, SUSD4, PGS1, FBXL2, CHRNB2, B3GNT3, XYLT2, YJU2, LGALS13,
LOC100127972, LIAS, SATB1, PLA2G2E, CYP2J2, WDR13, VCPIP1, PIK3C2B, ZNF528, KHDRBS3, MAP3K6, PCOTH, KDM5D, LY6D, NPPB, GPR19, ECE1, CUBN, WNT7A, PIEZO2, ZNF668, GAB2, AHR, CCL4, TBXT,
MEPE, LHX6, ST3GAL1, DNAJB2, STON1, TRAPPC12, HDAC11, ANKZF1, CAPN5, FKBP10, DGKD, ALPK1, MON1B, CDH17, GLDC, USP20, SPRR2B, CRYBB2P1, TGFBI, IL4R, JAM2, RAB33B, FOLR2, ZBTB48, AMOT,
TUBB1, YJU2B, TSSC4, SIL1, ARG1, WNT2, FANCE, A2M, CTLA4, HAL, TICAM1, DNMT1, PNMT, PCTP, PCDHB3, MAN2A1, ARHGDIB, ARHGAP45, PRKRIP1, HOXC6, ZNF329, TAF15, DGAT1, E4F1
